Set: Rifaximin_SW 900
Species: Homo sapiens
Database: Harmonizome dataset Tahoe Therapeutics Tahoe 100M Perturbation Atlas
Description: Rifaximin perturbation in SW 900 cell line (Tahoe Therapeutics)
Set type: drug perturbation
Association: gene-drug perturbation associations by differential expression of gene following drug perturbation
Measurement: gene expression by RNA-seq

Increased expression (100):
- PTGS2 (prostaglandin-endoperoxide synthase 2)
- HSP90B1 (heat shock protein 90 beta family member 1)
- GBE1 (1,4-alpha-glucan branching enzyme 1)
- NRG1 (neuregulin 1)
- CANX (calnexin)
- ITGA1 (integrin subunit alpha 1)
- ASPH (aspartate beta-hydroxylase)
- SQSTM1 (sequestosome 1)
- HNRNPA2B1 (heterogeneous nuclear ribonucleoprotein A2/B1)
- FN1 (fibronectin 1)
- TRIO (trio Rho guanine nucleotide exchange factor)
- PTMA (prothymosin alpha)
- GLIS3 (GLIS family zinc finger 3)
- HSP90AB1 (heat shock protein 90 alpha family class B member 1)
- PRRC2C (proline rich coiled-coil 2C)
- CALR (calreticulin)
- RBM39 (RNA binding motif protein 39)
- SFTPA2 (surfactant protein A2)
- CYP1B1 (cytochrome P450 family 1 subfamily B member 1)
- OGA (O-GlcNAcase)
- TMEM165 (transmembrane protein 165)
- APLP2 (amyloid beta precursor like protein 2)
- HMGA2 (high mobility group AT-hook 2)
- DCBLD2 (discoidin, CUB and LCCL domain containing 2)
- P4HA1 (prolyl 4-hydroxylase subunit alpha 1)
- IFI27 (interferon alpha inducible protein 27)
- HNRNPU (heterogeneous nuclear ribonucleoprotein U)
- B2M (beta-2-microglobulin)
- TMSB4X (thymosin beta 4 X-linked)
- AHR (aryl hydrocarbon receptor)
- TPR (translocated promoter region, nuclear basket protein)
- RPL26 (ribosomal protein L26)
- RBPJ (recombination signal binding protein for immunoglobulin kappa J region)
- NAMPT (nicotinamide phosphoribosyltransferase)
- FNDC3B (fibronectin type III domain containing 3B)
- RPL7 (ribosomal protein L7)
- ETNK1 (ethanolamine kinase 1)
- FAT1 (FAT atypical cadherin 1)
- STC2 (stanniocalcin 2)
- GOLGA4 (golgin A4)
- MYH9 (myosin heavy chain 9)
- NPM1 (nucleophosmin 1)
- TBC1D22A (TBC1 domain family member 22A)
- RNF145 (ring finger protein 145)
- P4HB (prolyl 4-hydroxylase subunit beta)
- HMGB3 (high mobility group box 3)
- PTK2 (protein tyrosine kinase 2)
- EREG (epiregulin)
- SLC2A1 (solute carrier family 2 member 1)
- LMNA (lamin A/C)
- FAM13A (family with sequence similarity 13 member A)
- ACTR3 (actin related protein 3)
- CTBP2 (C-terminal binding protein 2)
- RAI14 (retinoic acid induced 14)
- DST (dystonin)
- PKM (pyruvate kinase M1/2)
- PCBP2 (poly(rC) binding protein 2)
- AFDN (afadin, adherens junction formation factor)
- CALU (calumenin)
- IGFBP3 (insulin like growth factor binding protein 3)
- RICTOR (RPTOR independent companion of MTOR complex 2)
- BIRC6 (baculoviral IAP repeat containing 6)
- HUWE1 (HECT, UBA and WWE domain containing E3 ubiquitin protein ligase 1)
- COPA (coat protein complex I subunit alpha)
- HYCC1 (hyccin PI4KA lipid kinase complex subunit 1)
- PPP1R15A (protein phosphatase 1 regulatory subunit 15A)
- TNFAIP2 (TNF alpha induced protein 2)
- ARID4B (AT-rich interaction domain 4B)
- SLC5A3 (solute carrier family 5 member 3)
- ACBD3 (acyl-CoA binding domain containing 3)
- FLNA (filamin A)
- ZCCHC7 (zinc finger CCHC-type containing 7)
- NPEPPS (aminopeptidase puromycin sensitive)
- HIPK2 (homeodomain interacting protein kinase 2)
- PDIA3 (protein disulfide isomerase family A member 3)
- NAP1L1 (nucleosome assembly protein 1 like 1)
- PICALM (phosphatidylinositol binding clathrin assembly protein)
- TMEM156 (transmembrane protein 156)
- UBR5 (ubiquitin protein ligase E3 component n-recognin 5)
- RPL35A (ribosomal protein L35a)
- MAP4K4 (mitogen-activated protein kinase kinase kinase kinase 4)
- MGAT5 (alpha-1,6-mannosylglycoprotein 6-beta-N-acetylglucosaminyltransferase)
- RSRC2 (arginine and serine rich coiled-coil 2)
- RPS21 (ribosomal protein S21)
- KDM5B (lysine demethylase 5B)
- PPP2R2A (protein phosphatase 2 regulatory subunit Balpha)
- S100A6 (S100 calcium binding protein A6)
- HLA-B (major histocompatibility complex, class I, B)
- LIMCH1 (LIM and calponin homology domains 1)
- SFXN1 (sideroflexin 1)
- KMT2C (lysine methyltransferase 2C)
- GOLT1B (golgi transport 1B)
- EXT1 (exostosin glycosyltransferase 1)
- SEC23A (SEC23 homolog A, COPII component)
- AOPEP (aminopeptidase O (putative))
- ETV6 (ETS variant transcription factor 6)
- ABCC3 (ATP binding cassette subfamily C member 3)
- TFG (trafficking from ER to golgi regulator)
- SEC31A (SEC31 homolog A, COPII component)
- SYT1 (synaptotagmin 1)

Decreased expression (100):
GAPDH, MT2A, FTL, NDRG1, POTEF, RPLP1, ANKRD28, POLR2A, HIF1A, PXMP2, IER3, NPAS2, SMYD3, PELI1, TMSB10, TBC1D8, IFIH1, GNAS, RPS15, MAP1B, RNF168, TIMP1, SRRM2, EGR1, GNB1,
CENPF, MAP3K2, AREG, PHLDA1, CLIP2, SCLT1, RPL28, SCFD2, ATP2B4, TAX1BP1, TXNIP, SLC25A37, MSN, PLAUR, ZNF217, CBFA2T2, TUBB4B, ARL6IP1, GAS2L3, RPLP2, DNM1L, ASPM, RNASEH2A, LTBP1, CALM1,
RUNX1, BBX, RHEB, BCAS3, CKAP2, PLPP3, RPS11, UPF2, NPC1, JMY, ACSL3, ATP2A2, RPS2, TOP2A, NAV2, CTSD, SAMD8, NFE2L2, BUB1, OSMR, ERO1A, STAT1, QKI, LOXL2, WARS1,
CAPRIN2, SSH1, CPEB2, PHF21A, SLC25A36, RAB7A, CSGALNACT2, CCT4, IMMP2L, NCAPD2, GPCPD1, BLZF1, PITPNC1, TPST1, BRCA2, UBE2W, CBFB, DLGAP3, KIF14, RPS5, RAB22A, CDKAL1, CAMKMT, LMAN2, N4BP2L2
